Gene list: Ethosuximide-1200 mg/kg in Water-Rat-Heart-3d
Species: Rattus norvegicus
Database: Enrichr library DrugMatrix
Set type: genes differentially expressed in rat or human cells and tissues after a compound
Resource: https://ntp.niehs.nih.gov/drugmatrix/

Up-regulated or higher (281):
Abcc1, Abi1, Abra, Acad8, Acat1, Acsl1, Adamts1, Add3, Adipor2, Adora3, Adprhl1, Ahdc1, Ak3, Aldh6a1, Anp32a, Anp32e, Aoc3, Arhgef12, Asxl1, Atf3, Atp2b1, Baat, Bach1, Bag3, Banf1,
Bckdhb, Bcr, Bmpr2, Btg2, Bzw2, Cacna2d1, Camk2g, Capn15, Casq2, Cavin1, Cblb, Ccdc86, Ccnd2, Ccnt2, Cd36, Cd47, Cdc42, Cdc50a, Cdh13, Cdk19, Cebpd, Chchd3, Chd7, Chst10, Cisd2,
Ckm, Clcn1, Cldnd1, Clic2, Copz1, Cpd, Cpne3, Cpt1b, Creg1, Csde1, Csrp3, Ctnnal1, Ctsl, Cul5, Cxxc5, Dapk1, Dcn, Ddc, Ddx24, Ddx6, Depp1, Desi2, Dnajb9, Dot1l, Dusp2,
Dusp5, Dusp7, Dyrk2, Ednrb, Efr3a, Egln1, Ehd4, Eif3a, Eif4g2, Enc1, Erg, Etf1, Faap24, Fgl2, Fitm1, Fitm2, Fkbp5, Fos, Fth1, Fyttd1, Gadd45a, Galnt2, Gapvd1, Gatad2a, Gda,
Gfpt2, Ghdc, Gldc, Glod5, Glul, Gnao1, Gpatch8, Gpc1, Gpr21, Hacd2, Hectd1, Hip1, Hipk2, HIST1H4B, Hmga2, Hrg, Hspa5, Hspa8, Hspb7, Id1, Ifrd1, Igfbp3, Il6st, Inhbe, Inpp4b,
Ints13, Irf2bpl, Irf7, Jade1, Jmjd1c, Kcna2, Kcnk3, Klf4, Klf6, Klf7, Klf9, Kmt5a, Lamp2, Ldb3, Lman1, Lmod2, LOC100910558, Loxl2, Maf, Magt1, Map3k12, Med1, Mef2a, Mfn2, Mgat3,
Mmp2, Mrpl17, Mrpl18, Mrpl43, Mrpl45, Mrps5, Msi2, Msl2, Msl3, Mtdh, Mtmr9, Mxd4, Myadml2, Mylk3, Myo9b, Mypn, Nf1, Nfib, Nlgn2, Npm1, Nptxr, Nt5e, Oas1k, Oxr1, P4ha1,
Pabir1, Paics, Palm2akap2, Papola, Pccb, Pcmtd1, Pcmtd2, Pde4b, Pdia3, Pdk4, Pdlim5, Pdpk1, Pecr, Penk, Phlda1, Plpp3, Pnpla2, Popdc2, Ppargc1a, Ppp3ca, Ppp4r3a, Prkaa2, Prkar2a, Psma4, Psmd4,
Pts, Pum1, Pxmp4, Qki, Rab12, Rab8b, Rabl6, Rac1, Rai14, Rapgef5, Rasa1, Rbm25l1, Rbsn, Rcor1, Rgs5, Rhoa, Rims1, Rnf166, Rock2, Rpp14, Rrad, Rtn4, Rxrg, Sars1, Scn4a,
Scn7a, Secisbp2l, Sert1, Sertad1, Sertad2, Slc25a4, Slc4a4, Slc6a8, Slk, Socs2, Sorbs1, Spop, Sppl2a, Srrm2, Stat3, Stt3b, Dst, Tacr1, Tcf4, Tmed2, Tmed7, Tmed9, Tmem65, Tnfrsf12a, Tnrc6a,
Tns1, Tob2, Top1, Tor1aip1, Trappc5, Trib1, Trio, Tsc22d2, Tsc22d4, Tsn, Ttn, Txlnb, Txnip, Ube2b, Ube2g1, Ubl3, Usp2, Utp3, Vcan, Vps51, Wbp1l, Wdr37, Xirp1, Ybx1, Ybx3,
Yme1l1, Zbtb7a, Zdhhc20, Zeb1, Zfp36, Zranb2

Down-regulated or lower (319):
Acaa2, Acadm, Acads, Acadvl, Acta1, Acta2, Actn2, Adamtsl4, Afg3l2, Agl, Agrn, Akr1a1, Akr1b1, Akt2, Alas1, Anapc5, Anxa5, Ap2m1, Araf, Arhgap21, Arid2, Atp1b1, Atp5f1a, Atp5f1c, Atp5f1d,
Atp5mc1, Atp5mc2, Atp5mf, Atp5pb, Atp5po, Bola3, Bri3, Bsg, Btbd1, C18h18orf32, C1qbp, C20h6orf136, Ca14, Calm2, Calm3, Cav1, Cavin2, Cavin3, Ccdc80, Cd1d1, Cd74, Cidea, Cisd1, Coa5, Col4a1,
Col4a5, Col6a1, Col6a3, Copa, Copb2, Cope, Cops9, Coq10a, Coq7, Cox14, Cox6a2, Cox7a2l, Cox7b, Cox8b, Crat, Cryab, Cs, Csrp1, Ctbp1, Cuta, Cycs, Ddit4l, Decr1, Dennd2b, Dennd5a,
Dlat, Dlc1, Dnpep, Doc2g, Dram2, Dusp3, Dynll1, Eci3, Eef1b2, Eef2, Ehd2, Eln, Esd, Fabp4, Fam120a, Fblim1, Fh, Fhl2, Fkbp1a, Flna, Fmc1, G0s2, Gask1b, Gnb1, Gpx3,
Grn, Grpel1, Gstp1, Guk1, Gypc, Habp4, Hacd1, Hadh, Hcfc1r1, Hhatl, Higd2a, Hk1, Hopx, Hprt1, Hrc, Hsbp1, Hspb6, Hspe1, Htra3, Ibsp, Igfbp5, Immt, Iqsec2, Itga7, Kat2b,
Kgd4, Kiaa1191, Pnp, Kmt2b, Lamb1, Lamtor1, Ldha, Ldhal1, Ldhb, Lgals1, Lix1l, LOC685548, Lrpprc, Ltbp4, Luc7l2, Macrod1, Maf1, Mcee, Mcrip2, Mdh2, Mfap5, Mfge8, Micos10, Miga2, Mims1,
Mlip, Mmp15, Mpc1, Mrfap1, Mrpl28, Mrps14, Mrps16, Mrps23, Mrps24, Mrps25, Mrps33, Mrps35, Mrps9, Msrb1, Mtch2, Myadm, Mybpc3, Myh9, Myl3, Nap1l4, Ndufa10l1, Ndufa3, Ndufa5, Ndufaf8, Ndufb10,
Ndufb5, Ndufb7, Ndufb8, Ndufs2, Ndufs7, Ndufv2, Nedd4, Nek7, Nid2, Nisch, Nme2, Nnt, Nrbp2, Nrep, Nudt4, Oxa1l, Pde4dip, Pdlim3, Pgam1, Pgk1, Phb2, Phldb1, Phpt1, Pitpnb, Pkdcc,
Pkig, Pla2g5, Plcg1, Plec, Pln, Plpp7, Plxnd1, Pmp22, Pole4, Ppa1, Ppif, Ppp1r14c, Ppp2r1b, Prdx1, Prdx2, Prpf6, Prph, Psmb3, Psmb7, Psmc4, Psmd12, Psme1, Ptgr2, Pttg1ip, Pxdn,
Rab11a, Rack1, Raly, Ran, Rbm39, Rere, RGD1561181, Rhot1, Rmnd5a, Rnf10, Rnpep, Rpl10, Rpl10a, Rpl23, Rpl29, Rpl32, Rpl39, Rpl6, Rps10, Rps11, Rps15, Rps17, Rps19, Rps20, Rps3a,
Rps6, Rps8, Rpsa, Rraga, RT1-Da, Rtl8a, S100a4, Samm50, Scp2, Sdcbp, Sdhb, Sdhd, Selenof, Selenop, Selenow, Septin2, Serf2, Sh3bgr, Shank3, Slc12a7, Slc25a3, Slc38a2, Slc4a3, Sln, Smim7,
Smyd2, Snx3, Sod1, Sparc, Sparcl1, Spink8, Sptbn1, Stard7, Stmn1, Sub1, Suclg1, Tagln2, Tbca, Tfrc, Timm10, Tln1, Tmem134, Tmem14c, Tmem38a, Tmem50a, Tnni3, Tnni3k, Tpm1, Tppp3, Tpt1,
Trak2, Trim28, Tspan3, Txn1, Ucp2, Uqcrc2, Uqcrh, Usp5, Vdac3, Vegfb, Vim, Vps29, Wdr1, Wdr13, Wdr83os, Wsb2, Ywhag, Ywhah, Zfand6
